Gene set: CRCGN015_HEPG2_48H:I17
Species: Homo sapiens
Database: Harmonizome dataset Carcinogenome Chemical Perturbation Carcinogenicity Signatures
Description: hc yellow 4 33.27 um perturbation at 48 h in HEPG2 (Carcinogenome)
Set type: small molecule perturbation
Association: gene-small molecule perturbation associations by differential expression of gene following small molecule perturbation
Measurement: gene expression by L1000 assay

Increased expression (3):
- EPN2 (epsin 2)
- MRPL12 (mitochondrial ribosomal protein L12)
- CXCL2 (C-X-C motif chemokine ligand 2)

Decreased expression (8):
- MT1X (metallothionein 1X)
- ALDH1A1 (aldehyde dehydrogenase 1 family member A1)
- CDC20 (cell division cycle 20)
- TM9SF3 (transmembrane 9 superfamily member 3)
- EDEM1 (ER degradation enhancing alpha-mannosidase like protein 1)
- NIPAL2 (NIPA like domain containing 2)
- EDC3 (enhancer of mRNA decapping 3)
- CLEC2D (C-type lectin domain family 2 member D)
